Silenced gene: GFM2
Species: Homo sapiens
Database: CM4AI KOLF21J CRISPRi Gene Perturbation Atlas, Harmonizome

Up-regulated genes (290):
ABCA10, ABCA9, ABCC11, ABCC8, ABHD1, ABHD15, ACHE, ADAM2, ADAMTS4, ADARB2, ADCY4, ADGRE5, ADGRF3, ADM5, ADSS1, AGT, AKR1D1, ALAD, ALDH4A1, ALDH5A1, ANKRD55, ANKRD65, ARPC1B, ASNS, AWAT1,
B3GALT4, BLOC1S3, C11orf42, C2orf72, CA9, CACNA1I, CAMK2A, CARD14, CCDC28B, CCL2, CCL3L3, CD164L2, CD52, CD63, CDC42BPG, CDH6, CDS2, CEBPG, CFAP43, CFAP52, CFAP73, CHRNE, CIST1, CLCN1, CLDN34,
CLDN6, CLEC2L, CNDP1, CNTF, CNTN2, COA5, COMMD3, CORO6, CPHXL2, CPLANE2, CRB3, CRCP, CSGALNACT1, CTSL, DAPL1, DISP2, DNAH1, DNAH10, DPM1, DRD4, DUSP9, DXO, ECE2, ECRG4, EIF2AK1,
ELOVL3, ENPP4, ENTPD4, EPCIP, ERBB3, ERICH6, FAM178B, FAM220A, FAM240C, FAM43B, FBXO4, FBXO41, FCHSD2, FKBPL, FLI1, FMO1, GABRA3, GABRB1, GC, GLB1L, GNG8, GOLGA6C, GOLGA8H, GPATCH4, GPNMB,
GPR179, GPX2, H2BC17, HAAO, HAGHL, HAMP, HCRT, HCST, HHEX, HSPB1, HTD2, IDUA, IFITM5, IGSF6, IL2RB, IMPG1, INPP1, ITPKA, KCNA7, KCNJ13, KCNV2, KCTD11, KLK13, KYNU, LAIR1,
LEP, LGALS12, LGALS4, LIME1, LIN37, LOC122526780, LRRC4, LRRC58, LRRC70, LRRTM2, LTBP2, LTC4S, LYST, MAEL, MAFA, MAGEL2, MAMDC4, MEAK7, MEIKIN, MGA, MGAT4D, MNMIP1, MPL, MRE11, MRPL58,
MT1H, MTPN, MTUS1, MYCT1, MYL10, MYL3, MYO7A, MYORG, MZB1, NATD1, NBPF20, NKD2, NOS3, NOTCH2NLR, NPB, NPIPA7, NPIPA9, NPTX1, NR1D1, NR1I2, NRBP2, NRN1, NRSN1, NSG2, NTNG2,
NTSR1, NYX, OAT, ODAD4, OR14A2, OR52A5, ORM2, OTUB1, PAQR8, PAQR9, PCDHA6, PCDHA8, PCDHGA4, PCNX3, PDGFRA, PDYN, PEBP4, PF4V1, PIAS1, PITPNC1, PIWIL2, PKDREJ, PLCH2, PLOD1, PLXDC1,
PNLIPRP2, POPDC2, PPIH, PRAM1, PRRT1, PSMB2, PSORS1C2, PSTPIP1, PTPN7, PTPRB, PXDC1, RAB7B, RBM20, RBM4B, RDH8, REEP4, RFC3, RHBDL1, RHO, RNASE6, RNF157, ROPN1L, RPL21, RPL22, RPL35A,
RSPO3, RTL9, SAXO2, SBSPON, SCIMP, SCN3B, SEC14L4, SEC61G, SERPINI2, SFTA2, SHE, SLC22A25, SLC39A12, SLC4A10, SLC67A1, SMIM17, SMPD2, SNTN, SOWAHD, SPDYE12, SPMIP3, SPRY3, SSC5D, STAB1, STRC,
STYK1, SULT1C2, SYTL5, TAS2R50, TBX20, TEX19, TLCD2, TMEM115, TMEM139, TMEM171, TMPRSS5, TMPRSS7, TNFSF13, TNS2, TP73, TPTE, TRPM8, TRPV6, TSGA13, TSPAN19, TTC22, TUBGCP3, TUT4, UBA2, UBA7,
UBQLNL, UIMC1, USO1, VEGFC, VSTM1, WASL, WDR13, WDR62, WEE2, WFDC3, ZBED6, ZC3H12D, ZGLP1, ZNF471, ZNF524
